Gene list: Genes Down-Regulated In Expression In Blood Of Patients With Total Motor Score Great Than 60 Vs 0-20 GSE51799
Species: Homo sapiens
Database: Enrichr library HDSigDB Human 2021
Study: GSE51799
Set type: gene signatures collected for Huntington's disease research
Resource: https://www.hdinhd.org/

Genes (60):
- TGM2 (transglutaminase 2)
- NQO1 (NAD(P)H quinone dehydrogenase 1)
- FZD8 (frizzled class receptor 8)
- KLRC4 (killer cell lectin like receptor C4)
- TAOK1 (TAO kinase 1)
- N4BP3 (NEDD4 binding protein 3)
- EREG (epiregulin)
- CARMIL3 (capping protein regulator and myosin 1 linker 3)
- CEL (carboxyl ester lipase)
- PTPRF (protein tyrosine phosphatase receptor type F)
- RTKN (rhotekin)
- RANBP10 (RAN binding protein 10)
- GYPA (glycophorin A (MNS blood group))
- STPG1 (sperm tail PG-rich repeat containing 1)
- AQP1 (aquaporin 1 (Colton blood group))
- PTPRK (protein tyrosine phosphatase receptor type K)
- ESPNL (espin like)
- SDHD (succinate dehydrogenase complex subunit D)
- GDPGP1 (GDP-D-glucose phosphorylase 1)
- PSME2 (proteasome activator subunit 2)
- ZC3H12B (zinc finger CCCH-type containing 12B)
- SERPINE1 (serpin family E member 1)
- ANK1 (ankyrin 1)
- CIMAP2 (ciliary microtubule associated protein 2)
- FHL2 (four and a half LIM domains 2)
- BLM (BLM RecQ like helicase)
- JHY (junctional cadherin complex regulator)
- MCC (MCC regulator of Wnt signaling pathway)
- RBM41 (RNA binding motif protein 41)
- SPTLC2 (serine palmitoyltransferase long chain base subunit 2)
- MYCN (MYCN proto-oncogene, bHLH transcription factor)
- TBXA2R (thromboxane A2 receptor)
- SLC8A3 (solute carrier family 8 member A3)
- NCAPD2 (non-SMC condensin I complex subunit D2)
- CIART (circadian associated repressor of transcription)
- CEP70 (centrosomal protein 70)
- WWC1 (WW and C2 domain containing 1)
- DLK2 (delta like non-canonical Notch ligand 2)
- ELAPOR1 (endosome-lysosome associated apoptosis and autophagy regulator 1)
- THRB (thyroid hormone receptor beta)
- GUK1 (guanylate kinase 1)
- MYRF (myelin regulatory factor)
- DENND2C (DENN domain containing 2C)
- TAL1 (TAL bHLH transcription factor 1, erythroid differentiation factor)
- MSI2 (musashi RNA binding protein 2)
- TRIM58 (tripartite motif containing 58)
- KLRC1 (killer cell lectin like receptor C1)
- SDR42E1 (short chain dehydrogenase/reductase family 42E, member 1)
- GYPE (glycophorin E (MNS blood group))
- CHRNA2 (cholinergic receptor nicotinic alpha 2 subunit)
- HBZ (hemoglobin subunit zeta)
- SPRY1 (sprouty RTK signaling antagonist 1)
- ALKBH8 (alkB homolog 8, tRNA methyltransferase)
- ALG9 (ALG9 alpha-1,2-mannosyltransferase)
- CR2 (complement C3d receptor 2)
- SLC35G1 (solute carrier family 35 member G1)
- GYPB (glycophorin B (MNS blood group))
- NPRL3 (NPR3 like, GATOR1 complex subunit)
- ASAH2 (N-acylsphingosine amidohydrolase 2)
- HS3ST1 (heparan sulfate-glucosamine 3-sulfotransferase 1)
